Organism: Homo sapiens
Source: Enrichr library LINCS L1000 Chem Pert
Set type: genes differentially expressed after treatment with a drug or compound
Resource: https://clue.io/

Up-regulated or higher (126):
- CASKIN2 (CASK interacting protein 2)
- DCAF11 (DDB1 and CUL4 associated factor 11)
- JPT2 (Jupiter microtubule associated homolog 2)
- CCKAR (cholecystokinin A receptor)
- GRIN1 (glutamate ionotropic receptor NMDA type subunit 1)
- TCP11L1 (t-complex 11 like 1)
- BAHCC1 (BAH domain and coiled-coil containing 1)
- GYS1 (glycogen synthase 1)
- APEH (acylaminoacyl-peptide hydrolase)
- CHAF1A (chromatin assembly factor 1 subunit A)
- CHRNG (cholinergic receptor nicotinic gamma subunit)
- CIDEC (cell death inducing DFFA like effector c)
- NR0B2 (nuclear receptor subfamily 0 group B member 2)
- BRD3OS (BRD3 opposite strand)
- CFH (complement factor H)
- WWC2 (WW and C2 domain containing 2)
- WASHC3 (WASH complex subunit 3)
- HOXA2 (homeobox A2)
- GLRA3 (glycine receptor alpha 3)
- DENND1C (DENN domain containing 1C)
- CRBN (cereblon)
- IRS4 (insulin receptor substrate 4)
- DDX28 (DEAD-box helicase 28)
- CLDN15 (claudin 15)
- TPI1 (triosephosphate isomerase 1)
- AURKA (aurora kinase A)
- CACNG5 (calcium voltage-gated channel auxiliary subunit gamma 5)
- RPAP1 (RNA polymerase II associated protein 1)
- PLSCR2 (phospholipid scramblase 2)
- PPIA (peptidylprolyl isomerase A)
- ERAP1 (endoplasmic reticulum aminopeptidase 1)
- LSM5 (LSM5 homolog, U6 small nuclear RNA and mRNA degradation associated)
- EPOR (erythropoietin receptor)
- JAK2 (Janus kinase 2)
- IFNGR1 (interferon gamma receptor 1)
- TRIM13 (tripartite motif containing 13)
- NR0B1 (nuclear receptor subfamily 0 group B member 1)
- MOG (myelin oligodendrocyte glycoprotein)
- ISYNA1 (inositol-3-phosphate synthase 1)
- CCND2 (cyclin D2)
- NTRK2 (neurotrophic receptor tyrosine kinase 2)
- CNIH3 (cornichon family AMPA receptor auxiliary protein 3)
- EP300 (EP300 lysine acetyltransferase)
- ODR4 (odr-4 GPCR localization factor homolog)
- C1QA (complement C1q A chain)
- CACNG4 (calcium voltage-gated channel auxiliary subunit gamma 4)
- CCL25 (C-C motif chemokine ligand 25)
- ESD (esterase D)
- CAPRIN1 (cell cycle associated protein 1)
- BEX4 (brain expressed X-linked 4)
- SZRD1 (SUZ RNA binding domain containing 1)
- ARIH1 (ariadne RBR E3 ubiquitin protein ligase 1)
- B4GALNT1 (beta-1,4-N-acetyl-galactosaminyltransferase 1)
- CDHR1 (cadherin related family member 1)
- PKP3 (plakophilin 3)
- EXOSC4 (exosome component 4)
- CD81 (CD81 molecule)
- HOMER2 (homer scaffold protein 2)
- ERG (ETS transcription factor ERG)
- P4HA2 (prolyl 4-hydroxylase subunit alpha 2)
- ANKRA2 (ankyrin repeat family A member 2)
- DTL (denticleless E3 ubiquitin protein ligase adapter)
- CREB1 (cAMP responsive element binding protein 1)
- COPZ2 (coat protein complex I subunit zeta 2)
- FAM131B (family with sequence similarity 131 member B)
- DTNA (dystrobrevin alpha)
- PAX8 (paired box 8)
- P2RY13 (purinergic receptor P2Y13)
- TAPBPL (TAP binding protein like)
- SYTL2 (synaptotagmin like 2)
- CBLL1 (Cbl proto-oncogene like 1)
- C1orf116 (chromosome 1 open reading frame 116)
- ITGA2B (integrin subunit alpha 2b)
- KDM4B (lysine demethylase 4B)
- TBC1D1 (TBC1 domain family member 1)
- OGFRL1 (opioid growth factor receptor like 1)
- ARHGDIA (Rho GDP dissociation inhibitor alpha)
- DTX2 (deltex E3 ubiquitin ligase 2)
- ARHGAP35 (Rho GTPase activating protein 35)
- SLC29A1 (solute carrier family 29 member 1 (Augustine blood group))
- FBXL12 (F-box and leucine rich repeat protein 12)
- PTK2B (protein tyrosine kinase 2 beta)
- CLN3 (CLN3 lysosomal/endosomal transmembrane protein, battenin)
- FOXC2 (forkhead box C2)
- MPC2 (mitochondrial pyruvate carrier 2)
- KIF5C (kinesin family member 5C)
- AASS (aminoadipate-semialdehyde synthase)
- MSRA (methionine sulfoxide reductase A)
- ELF5 (E74 like ETS transcription factor 5)
- SYNRG (synergin gamma)
- LEPR (leptin receptor)
- NRP2 (neuropilin 2)
- IFI44L (interferon induced protein 44 like)
- EI24 (EI24 autophagy associated transmembrane protein)
- SLC19A4P (solute carrier family 19 member 4, pseudogene)
- COL11A1 (collagen type XI alpha 1 chain)
- HUS1 (HUS1 checkpoint clamp component)
- SLC38A7 (solute carrier family 38 member 7)
- DYSF (dysferlin)
- ASPN (asporin)
- FBXO9 (F-box protein 9)
- HLF (HLF transcription factor, PAR bZIP family member)
- CEP104 (centrosomal protein 104)
- ANKRD12 (ankyrin repeat domain 12)
- H2BC4 (H2B clustered histone 4)
- PPFIBP2 (PPFIB scaffold protein 2)
- CYP51A1 (cytochrome P450 family 51 subfamily A member 1)
- ADCYAP1 (adenylate cyclase activating polypeptide 1)
- ARG2 (arginase 2)
- PLXNB2 (plexin B2)
- HNF4G (hepatocyte nuclear factor 4 gamma)
- DMWD (DM1 locus, WD repeat containing)
- ARHGEF3 (Rho guanine nucleotide exchange factor 3)
- PIP4K2A (phosphatidylinositol-5-phosphate 4-kinase type 2 alpha)
- TRPM3 (transient receptor potential cation channel subfamily M member 3)
- ADGRG1 (adhesion G protein-coupled receptor G1)
- INKA2 (inka box actin regulator 2)
- AVIL (advillin)
- HAVCR1 (hepatitis A virus cellular receptor 1)
- NQO2 (N-ribosyldihydronicotinamide:quinone dehydrogenase 2)
- MTMR1 (myotubularin related protein 1)
- NPAS1 (neuronal PAS domain protein 1)
- IFNW1 (interferon omega 1)
- OGT (O-linked N-acetylglucosamine (GlcNAc) transferase)
- RAD50 (RAD50 double strand break repair protein)
- AP2S1 (adaptor related protein complex 2 subunit sigma 1)

Down-regulated or lower (82):
COBLL1 ADAMTS12 ADGRE5 CR2 CALR KPLCE RAB27A CHTOP DPYD EAF2 ATP2A3 CCNH BRCA2 CEP135 APOC4 DDR1 DSG2 RPP38 ACAT1 ADAM3A KCNH4 ARPC3 CRHR2 NAXD C6orf62
EHBP1 DOT1L ARL6IP4 BATF CTNNA1 DEPDC5 RRP1B RPL39L CBFA2T2 DNAJC9 HMG20B DKC1 AP3S2 PPP1R17 EFCAB14 EML3 CYP1A1 CRIPT CHEK2 AIMP2 EVL ETV1 CLSTN1 DNAJC16 GCNT3
CD68 BDH1 PDS5B MTERF3 PLPP1 NCK2 CNPY2 DYRK1B ASGR2 DNAJB1 ERN2 KRAS PDLIM1 XBP1 ADGRF5 SKIC2 COL4A3 CENPC RPA1 ATP6V0C CNOT6 SCAND1 TNFRSF4 ADO SMNDC1
CLTCL1 LDHC PTK2 CASP7 ICAM3 ATP11B SMARCC1

Gene list: CPC006 PL21 6H-curcubitacin i-10.0
